Gene set: AA-77-RI81_0.1uM
Species: Homo sapiens
Database: Harmonizome dataset NIBR DRUG-seq U2OS MoA Box Gene Expression Profiles
Description: Dose=0.1uM, Haloperidol, Dopamine D2 receptor inverse agonist;ADRA1B antagonist;Dopamine D3 receptor inverse agonist targeting ADRA1B (Novartis, 3559)
Link: https://pubchem.ncbi.nlm.nih.gov/compound/3559
Set type: drug perturbation
Association: gene-drug perturbation associations by differential expression of gene following drug perturbation
Measurement: gene expression by RNA-seq

Increased expression (3):
BUD31, TNNT1, PPDPF
